# Furan-24 mg/kg in Corn Oil-Rat-Kidney-3d

Organism: Rattus norvegicus
Source: Enrichr library DrugMatrix
Set type: genes differentially expressed in rat or human cells and tissues after a compound
Resource: https://ntp.niehs.nih.gov/drugmatrix/

Up-regulated or higher (261):
Abcb10 Abcc2 Abcc4 Abhd14a Acaa2 Acadl Acads Acox1 Acp5 Adh1c Adss2 Adtrp Ahcy Ak3 Akr1b15 Akr7a3 Alad Alkbh3 Ankrd13c Apoo Arhgap27 Arhgef18 Atad3a Atp5mf Atp6v1h
Bckdhb Bpgm Bri3 Btbd2 C1qbp Ccl6 Ccng1 Cdipt Cdk11bl1 Cfl1 Chkb Churc1 Cisd3 Clta Cltc Cnot10 Cnot2 Col4a1 Cops6 Cox18 Cpt1a Creg1 Cryab Cs Ctbp1
Ctsf Cyp26b1 Cyp2e1 Cyp4b1 Dazap1 Ddx24 Diaph1 Dnpep Dpp4 Dpp7 Dsp Egf Enpep Ephx1 Eps8 Ergic1 Ermp1 Ethe1 Etnk1 Fam107b Fam120a Farsb Fbl Fcho2 Gal
Galnt11 Gamt Gars1 Gatad1 Gbe1 Gc Gclm Ghdc Glod5 Glyatl2 Gnptg Gpx2 Grn Gsta2 Gstm1 Gstp1 Gstt3 Haao Hacl1 Hadhb Haus7 Hdac6 Hnrnpk Hprt1 Hrg
Hspa8 Immt Inhbe Inmt Ip6k1 Itm2c Jam2 Kcna2 Kdelr1 Klc1 Klc4 Pnp Lamp1 Laptm4b Larp4b Ldha Ldhal1 LOC100125365 LOC103690178 Lyplal1 Macroh2a1 Mapk6 Marchf6 Mat2b Mcrip2
Me1 Med25 Mettl3 Mfn2 Mgp Mpp1 Mpst Mrpl16 Mrpl46 Mrps30 Mrps35 Mrps7 Mtarc2 Myh9 Ndufb10 Nedd4l Nek9 Nherf1 Nlgn2 Nme4 Nomo1 Nqo1 Nr0b2 Nsun2 Odc1
Ola1 Oplah Ostf1 Ovca2 Pabir1 Pacc1 Pbld1 Pck1 Pgam1 Pgk1 Phb2 Plcg1 Plec Plpbp Pmpca Pnpla2 Polr2f Popdc2 Ppp1cb Prelid1 Prss8 Psma5 Psmb7 Psmc2 Psmc4
Psmd12 Psmd4 Ptcd3 Ptges2 Pts Pxmp4 Pyroxd2 Rab29 Rab2b Rab5if Rack1 Rad23b Rap1gap Rarres2 Rbbp7 Rbis Rere Retsat Rexo4 RGD1561181 RGD1564906 Rhoa Rps15 Rps17 Rps19
Rps3a Rps6 Rps8 Rsl1d1 Rtl8a Rufy1 Sccpdh Selenbp1 Septin4 Sgta Shmt2 Slc13a2 Slc22a12 Slc25a10 Slc2a2 Slc35e3 Slc37a4 Slc38a3 Slc39a8 Slc3a1 Slc6a8 Slc9a3 Smagp Smpd1 Snrpel1
Snx3 Spp1 Spsb1 Sptbn1 Src Stt3b Sugp2 Sulf2 Sypl1 Tcp1 Tfam Timm10 Tln1 Tm9sf1 Tmed10 Tmed2 Tmed9 Tomm22 Tpt1 Trappc13 Tsen34 Tubb4b Ubl3 UGT1A6 Ugt2b7
Uqcrh Urod Use1 Vdac2 Vdac3 Vps51 Wbp2 Wdr12 Wsb2 Xylb Zfc3h1

Down-regulated or lower (339):
Cyb5a, Ndfip1, Abhd17c, Micos10, Fbp1, Trim35, Gsta3, Pfdn5, RGD1565889, Stat3, Jun, Etf1, Maf, Atp6v1c1, Cox14, Gng13, Cx3cl1, Slc22a18, Wfdc2, S100a4, Nnt, Ncbp1, Spcs3, Cdc42, Fbln5,
Cltrn, Rpl12, Slc7a9, Erp29, Prph, Bmal1, Spp2, Fads1, Ccdc47, Selenof, Cox7b, Dusp7, Comt, Palm2akap2, Dst, Thap4, Gadd45a, Clpx, Coprs, Tollip, Trap1, Rraga, Tceal9, Sdhb, Echs1,
Defb1, Raly, Rin2, Aspa, Agxt2, Slc25a30, Vkorc1, Pkig, Tns1, Marcks, Acad8, Degs1, Tsc22d4, Canx, Cndp1, Rexo2, Selenop, Mpc1, Fbxo9, Isoc2b, Cd99l2, Ybx1, Dhrs3, Iah1, G0s2,
Atp6v1a, Crb3, Isyna1, Fahd1, Pdcd6ip, Grhpr, Ldhd, Fth1, Uap1l1, Acsm2, Bkgd, Atp1b1, Tagln, Acy1, Hexa, Rab11a, Rps11, Dmgdh, Gucy1b2, Acat1, Ndufb8, Smad5, Fos, P4hb, Apoe,
Clp1, Ndufb5, Sc5d, Gclc, Atrnl1, Gem, Galnt2, Anpep, Tpm4, Srsf5, RGD1565157, Armc10, Stmp1, Pttg1ip, Fuom, Taldo1, Dcxr, Calm3, Mrps25, Sdhd, LOC690109, Atp6v0e2, Lamtor1, Bola3, Scnm1,
Ggh, Ankrd10, Tsc22d1, Bsg, Dstn, Fmo1, Mpnd, Tmem222, Olfml1, Cxxc5, Rpl39, Mrfap1, Cxcl12, Sae1, Glmp, Gdi2, Nit1, Pklr, Vrk3, Atp5mc1, Apcs, Cwc27, Atp5f1a, Nat8f3, Lactb2,
Eif3a, Adamts1, Hsbp1, Col6a3, Pllp, Glul, Pccb, Ccl2, Atp5mc2, Cpne3, Dao, Igfbp5, Thada, G6pc1, C18h18orf32, Lrp2, Ddc, Sesn1, Cnpy3, Vapb, Calml4, Trim28, Tbca, Ubl4a, Zfp36l1,
Tgm2, Slc7a12, Msrb1, Prdx1, Sft2d2, Psmb3, Slc16a1, Hao2, Rnls, RT1-Da, Tmem176a, Mtch2, Rybp, Snw1, Araf, Bzw1, Ranbp1, Sult1c2a, Junb, Msmo1, Atp5f1d, Calb1, Ipo7, Ndufb11, Hadh,
Epcam, Nrep, Samm50, Sec22b, Ctsl, Prodh2, Cryz, Atp5po, Bend5, Pdia3, Sparc, Ren, C17h6orf62-ps1, Pnrc2, Ptprj, Hmga2, Ptgds, Washc3, Nit2, Tst, Tnc, Pah, Nudt16l1, Add3, Lsm10,
Sert1, Pth2r, Aifm1, Rpl6, Ndrg1, Crtap, Slco1a1, Abhd14b, Krt7, Tmbim6, Atp1b3, Akr1a1, Zfp36, Sumo3, Cox7a2l, Arpc1a, Dcn, Sub1, Coa5, Hspa5, Fahd2a, Srrm2, Atp5pb, Bex3, Cycs,
Agtrap, Psph, Thnsl2, Dram2, Arl1, Nedd4, Mtmr11, Cotl1, Ces1c, Klk1b3, Osgin1, Ca2, Cd63, Ppp1cc, Ldhb, Acsl4, Adipor2, Ddx6, Cmbl, LOC302085, Fn3k, Lamp2, Prlr, Cisd1, Acyp1,
Depp1, Aadat, Nme3, Plekhb2, Dgkg, Ephx2, Adi1, Mcee, Polr2c, Sar1b, C20h6orf136, Stmn1, Upb1, Gpx3, Igfbp3, Sod1, Rbp1, Fmc1, Gatm, Dpys, Cd74, Sat2, Glb1, Fxyd2, Txnip,
Aldh6a1, Pnrc1, Plau, Atp5f1c, Parp16, Ltbp4, Rida, Btf3, Slc7a7, Mrpl42, Fibp, Tff3, Sptlc1, Igsf11, Slc4a4, Slc45a3, Tmem51, Btg2, Gnb1, Uqcrc2, Cisd2, Dhrs1, Plac8, Pgcka1, Plpp3,
Cdc50a, Pcbp1, Cavin3, Proc, Dio1, Tardbp, Csde1, Acta2, Fbxw5, Mgst1, Slc3a2, Copz1, LOC685548, Tpcn1
